Gene set: Hpaecs Bmpr2 Demonstrate Adalox5 GSE133749 3
Species: Homo sapiens
Database: Enrichr library RNAseq Automatic GEO Signatures Human
Study: GSE133749
Set type: genes differentially expressed between conditions of a GEO RNA-seq study

Up-regulated or higher (250):
ECHDC2, FOXC1, MTRFR, RP11-382A20.3, SYNJ1, ADAM32, SEPTIN10, RAMAC, NOP2, PARP14, NUP50, PIAS1, VPS39, IFIT1, TADA2A, MAPKAP1, NSUN3, CRTC3, SESN3, PREX2, RPL9, RRP15, XRCC1, TTL, ANKRD36,
APOL1, TTC13, NONO, TNRC6A, HERC6, FRG1, ZNF711, MT-ND1, KLHL3, RP11-507K12.1, VAC14, SP140L, SAMD9L, DNAJC1, OAS2, ZNF623, SP110, MORC4, CCNT1, SLC35A4, TM2D1, TMTC4, SPART, COPS2, MCM8,
NHLRC3, TP53I11, INTU, SLC39A6, CCL2, SNCA, EIF2AK1, PRP4K, CHD9, GGT5, CMTR2, KLHL7, SECISBP2L, RPAP2, TPP1, KPNA2, TTLL5, CMPK2, SPATS2L, FBL, HACD3, CD99P1, BCDIN3D, FILIP1L, UPF3B,
MOSPD2, NCR3LG1, PCBP4, NAGK, PPP2R5A, PMS2, COL1A2, SCAF11, CFI, KIFBP, TM4SF1, PLSCR1, DDX60, OBI1, AL109923.1, SAMD9, HERC2P9, FNBP4, LRTM1, PARP9, PDE4DIP, TNRC6C, ATP6V1E1, LNPK, CAPN5,
RAB7A, U2AF1, MTO1, RAB6A, ELF2, EPHA4, PM20D2, IFI6, OAS1, PHKA2, ANKHD1-EIF4EBP3, WASHC3, LRIG1, APOL6, AMZ2, WDR27, SNRPN, SRFBP1, SLC41A1, IFRD1, SMN1, RARA, MRPS11, RIPOR1, BMP4,
ATP8B1, TMEM45A, RNF41, FOXJ2, GRAMD1A, ZMYM1, WTIP, FOXH1, GORASP2, SEMA6D, MED1, PIK3R1, FKBP11, CCND1, RAB2B, S100PBP, BRD8, USPL1, ANO10, ADAR, HTRA1, RSPRY1, ANKRD42, RP11-872D17.8, CD274,
PCF11, RXRB, SMG1P3, PPIP5K2, ERLEC1, MTRNR2L10, XAF1, ALG13, PTPRB, SCN8A, KDELR3, DNAJC25-GNG10, RP11-286N22.8, SAMHD1, ACOT13, ALOX5, MT-ND6, RNF103, ZNF697, DYRK1A, FBXW4, ZNF251, TRMT5, HERC2P2, IFI44L,
NFRKB, EVL, SEPTIN6, BBIP1, FOXO1, RAP2A, ZHX2, PLTP, OPHN1, IFIT5, MED24, TRIM14, TBK1, TULP3, PLSCR4, KCTD9, MLXIP, ZNF117, ARCN1, PHF12, OAS3, BLTP3B, DDX60L, DDB2, YTHDC2,
ACAT2, IFITM3, GALC, IFITM2, ZNF326, NRG1, MT-ND5, KIFAP3, TCIM, ACIN1, ZNF548, WASF1, PALMD, EDN1, LIMD1, ADAMTS4, ADAMTS18, INTS6, UBAP2L, SLC7A14, LPCAT4, DDX39B, EMCN, N4BP2L2, MZF1,
RP4-777O23.3, TRIM21, ATG2B, ASF1A, MX2, TUT4, DDX17, VPS36, ZFP36L2, PDGFA, MTMR10, WDR48, AC004057.1, EPSTI1, MANSC1, FBXO38, GBA2, TPM4, ZNF419, CNOT4, CCDC122, MRPL49, NKTR, SNRNP27, POGK

Down-regulated or lower (250):
GATA2, GCLM, TVP23B, NOC2L, LAMA5, EEF1B2, SYNJ2, RHOB, ARMCX2, PNRC1, RALGPS2, PSMD14, ANXA1, UBA52, HNRNPA1, SH3GLB1, MTR, DCAF1, RPA2, YWHAG, LRP11, ZDHHC7, LIN7C, PALM2AKAP2, IMP4,
PREP, PSMC2, AC009950.1, PRDX1, TMX3, HADHB, AP1B1, MRPL35, TRIP4, HMGB3, TMEM132A, NAA30, CNOT11, ATP6V1F, RNF138, WDTC1, DARS1, FAM219B, CHCHD3, MCMBP, CPNE3, TSG101, NDRG1, VKORC1, POMT1,
TNIP2, RPL30, ZFHX3, XAB2, ZNF704, ARHGAP5, GGCT, HNRNPA3, TUFM, ARHGDIA, RPL21, MEDAG, TYK2, PTPRF, CTSB, DDRGK1, MMP14, ERN1, RPS19, TMEM167B, RILPL1, SNRPF, RPLP1, SRPRB, CFAP298,
AP1S2, RASIP1, ATP5PO, CRIM1, GLUD1, PISD, TCEA1, DR1, MAP2K2, SEPTIN8, PTGS1, SH3TC1, NRSN1, ATL3, NRBF2, OSTF1, FAM50A, TRIM65, TSPYL1, USP20, ADIPOR1, ABCF2, UGCG, AC024592.12, NOTCH1,
PPP1R2, HS1BP3, SUMF1, SEPHS2, RPS21, SDE2, ITGB1P1, OXR1, KDSR, HPF1, SCAMP4, NDUFB9, ALDH1A3, GRPEL1, ANKHD1, ZNF516, RPL13, HMGCR, NMT2, PLA2G12A, AGFG2, MAGI3, RNF130, CTSZ, DGCR2,
CXCR4, CXCL6, NPLOC4, PAPSS2, DUSP4, EIF3H, AAMP, PLIN2, RPL35A, CD9, SLC20A1, PRSS23, HHEX, ARPC1B, RPL3, AKR1B1, KIAA0319L, SRM, CAV2, ACAT1, HMGCL, MTMR6, WWP2, RUFY1, KIFC2,
AL358113.1, STON1, LYPLA2, PSMC5, CNOT6L, DHX57, TRPS1, DAZAP1, ZZEF1, RBM15B, EIF4A2, FTL, PPP4R2, BMAL1, SLC30A5, TAOK2, CDC37, ACTG1, SPR, RETREG3, YES1, COL18A1, RPL41, DCK, H3-3A,
LIMA1, SLC26A2, DBN1, RPS3A, COPS7A, EXOC5, PI4K2B, ANKRD30BL, SMIM14, RNF31, CXCL1, NOP56, ITGAV, RPL23, SAFB, N4BP3, CCNYL1, CHP1, BZW1P2, RPIA, ZNHIT1, GNG10, UBA1, RPS27A, COPB1,
NBPF14, POLR3GL, ANGPTL4, MAF1, PEBP1, SLC35B2, WDR33, RPS7, RASSF8, ID1, ZMPSTE24, TXNDC15, FOXK2, NEURL4, NUDT4, RAI1, EFL1, ARL6IP1, SEMA6C, HEXIM1, OSBPL8, GOLGA3, ZNF770, NOTCH2, PERP,
SPOPL, ZNF354B, INF2, PPEF2, ATXN1, TRIM27, RACK1, GAN, ZNF185, NTN4, LIMK1, EVC, PLOD2, ID3, DSEL, ITGA2, SLC25A3, NCS1, IRAK2, HNRNPUL2, CHMP1A, TMEM106B, EEF1G, TNFRSF1A, MTRNR2L4
